Gene list: LJP005 HA1E 24H-dasatinib-0.12
Species: Homo sapiens
Database: Enrichr library LINCS L1000 Chem Pert
Set type: genes differentially expressed after treatment with a drug or compound
Resource: https://clue.io/

Up-regulated or higher (50):
- IFI44L (interferon induced protein 44 like)
- CD9 (CD9 molecule)
- BST2 (bone marrow stromal cell antigen 2)
- ABHD2 (abhydrolase domain containing 2, acylglycerol lipase)
- CDKN1A (cyclin dependent kinase inhibitor 1A)
- CYB561 (cytochrome b561)
- CDH17 (cadherin 17)
- RGS2 (regulator of G protein signaling 2)
- RGS4 (regulator of G protein signaling 4)
- PCP4 (Purkinje cell protein 4)
- PPP3CA (protein phosphatase 3 catalytic subunit alpha)
- ADD3 (adducin 3)
- FAM13B (family with sequence similarity 13 member B)
- IFIT1 (interferon induced protein with tetratricopeptide repeats 1)
- ANXA4 (annexin A4)
- IFI27 (interferon alpha inducible protein 27)
- TOB1 (transducer of ERBB2, 1)
- TXNIP (thioredoxin interacting protein)
- ETV1 (ETS variant transcription factor 1)
- TMT1A (thiol methyltransferase 1A)
- PLD3 (phospholipase D family member 3)
- DDX60 (DExD/H-box helicase 60)
- ADGRG2 (adhesion G protein-coupled receptor G2)
- PSMB8 (proteasome 20S subunit beta 8)
- MMD (monocyte to macrophage differentiation associated)
- LGALS3BP (galectin 3 binding protein)
- STAT1 (signal transducer and activator of transcription 1)
- TFPI2 (tissue factor pathway inhibitor 2)
- CHEK2 (checkpoint kinase 2)
- TMEM260 (transmembrane protein 260)
- PIK3R1 (phosphoinositide-3-kinase regulatory subunit 1)
- PBX1 (PBX homeobox 1)
- GOLGA8B (golgin A8 family member B)
- FCGRT (Fc gamma receptor and transporter)
- TFPI (tissue factor pathway inhibitor)
- PSIP1 (PC4 and SRSF1 interacting protein 1)
- ISG15 (ISG15 ubiquitin like modifier)
- CDH11 (cadherin 11)
- IGFBP2 (insulin like growth factor binding protein 2)
- PTPRO (protein tyrosine phosphatase receptor type O)
- IFITM1 (interferon induced transmembrane protein 1)
- RSRP1 (arginine and serine rich protein 1)
- IFI6 (interferon alpha inducible protein 6)
- NOTCH1 (notch receptor 1)
- CAMK2N1 (calcium/calmodulin dependent protein kinase II inhibitor 1)
- RAB31 (RAB31, member RAS oncogene family)
- NR4A2 (nuclear receptor subfamily 4 group A member 2)
- CEBPD (CCAAT enhancer binding protein delta)
- PRKCQ (protein kinase C theta)
- IRS2 (insulin receptor substrate 2)

Down-regulated or lower (68):
- CCDC86 (coiled-coil domain containing 86)
- GADD45B (growth arrest and DNA damage inducible beta)
- INSIG1 (insulin induced gene 1)
- RRAS2 (RAS related 2)
- PCOLCE2 (procollagen C-endopeptidase enhancer 2)
- FABP7 (fatty acid binding protein 7)
- CITED1 (Cbp/p300 interacting transactivator with ED-rich tail 1)
- FGFR3 (fibroblast growth factor receptor 3)
- KRT14 (keratin 14)
- IL1RN (interleukin 1 receptor antagonist)
- JMJD6 (jumonji domain containing 6, arginine demethylase and lysine hydroxylase)
- CKAP4 (cytoskeleton associated protein 4)
- MSMO1 (methylsterol monooxygenase 1)
- IGHM (immunoglobulin heavy constant mu)
- SCGB2A2 (secretoglobin family 2A member 2)
- SCD (stearoyl-CoA desaturase)
- CYP51A1 (cytochrome P450 family 51 subfamily A member 1)
- NR3C1 (nuclear receptor subfamily 3 group C member 1)
- SC5D (sterol-C5-desaturase)
- KANK1 (KN motif and ankyrin repeat domains 1)
- DDX21 (DExD-box helicase 21)
- ASNS (asparagine synthetase (glutamine-hydrolyzing))
- AZGP1 (alpha-2-glycoprotein 1, zinc-binding)
- FST (follistatin)
- ANXA7 (annexin A7)
- HES1 (hes family bHLH transcription factor 1)
- CCL2 (C-C motif chemokine ligand 2)
- LYZ (lysozyme)
- SOD2 (superoxide dismutase 2)
- PODXL (podocalyxin like)
- S100A2 (S100 calcium binding protein A2)
- DHCR24 (24-dehydrocholesterol reductase)
- LTF (lactotransferrin)
- EDN1 (endothelin 1)
- MAP7 (microtubule associated protein 7)
- PHLDA2 (pleckstrin homology like domain family A member 2)
- GSPT1 (G1 to S phase transition 1)
- PWP1 (PWP1 homolog, endonuclein)
- SQLE (squalene epoxidase)
- LOX (lysyl oxidase)
- MCAM (melanoma cell adhesion molecule)
- MGLL (monoglyceride lipase)
- TUBB2A (tubulin beta 2A class IIa)
- ACAT2 (acetyl-CoA acetyltransferase 2)
- RIOX2 (ribosomal oxygenase 2)
- STK26 (serine/threonine kinase 26)
- MAN1A1 (mannosidase alpha class 1A member 1)
- MOK (MOK protein kinase)
- JCHAIN (joining chain of multimeric IgA and IgM)
- GPC3 (glypican 3)
- ITM2A (integral membrane protein 2A)
- IGFBP3 (insulin like growth factor binding protein 3)
- P3H2 (prolyl 3-hydroxylase 2)
- HMGCS1 (3-hydroxy-3-methylglutaryl-CoA synthase 1)
- SLC7A5 (solute carrier family 7 member 5)
- LSS (lanosterol synthase)
- DHRS2 (dehydrogenase/reductase 2)
- FASN (fatty acid synthase)
- MAP4K4 (mitogen-activated protein kinase kinase kinase kinase 4)
- SERPINE1 (serpin family E member 1)
- EGF (epidermal growth factor)
- CXCL9 (C-X-C motif chemokine ligand 9)
- INHBA (inhibin subunit beta A)
- FERMT2 (FERM domain containing kindlin 2)
- MICALL1 (MICAL like 1)
- DHCR7 (7-dehydrocholesterol reductase)
- IGKC (immunoglobulin kappa constant)
- ALCAM (activated leukocyte cell adhesion molecule)
